NDUFAF3
Homo sapiens, Harmonizome dataset LINCS L1000 CMAP CRISPR Knockout Consensus Signatures

NADH dehydrogenase (ubiquinone) complex I, assembly factor 3. This gene encodes a mitochondrial complex I assembly protein that interacts with complex I subunits. Mutations in this gene cause mitochondrial complex I deficiency, a fatal neonatal disorder of the oxidative phosphorylation system. Alternatively spliced transcript variants encoding different isoforms have been identified. [provided by RefSeq, Jul 2009] (NCBI Entrez Gene Database, 25915)

Link: https://ncbi.nlm.nih.gov/gene/25915
Set type: gene perturbation
Association: gene-gene associations by differential expression of gene A following perturbation of gene B
Measurement: gene expression by L1000 assay

Increased expression (249):
ATP6V1D, SIRT3, ALDH2, IL1R2, LY96, ANXA3, CTSB, S100A7, F2RL1, GAB2, EREG, KLK11, MAL, CLNS1A, MAGEA3, FOXG1, PI3, LY6D, WASHC4, DEFB1, POLDIP2, RELB, TSG101, CHAC1, CHKB,
PLBD1, S100A10, SCNN1A, CLDND1, FZD6, ACP3, TUBB2A, KLK10, H1-0, PRAME, OXA1L, SPINK5, OPTN, ATF3, REEP5, SERPINB1, PIGP, SST, MPP1, BMP4, CSRP3, GCNT3, IVNS1ABP, ETHE1, CEMIP,
EXOC5, MYRF, PLEKHB1, CD200, ARF4, RHCG, ATP6V0E1, CCNB1IP1, LCN2, HS2ST1, CD74, DHRS3, ME2, ARG2, H2AC6, MAPK1, CTSZ, ACSM3, AKR1B10, SRC, SULT1C2, STEAP1, CAMK2N1, PHYH, PAK1,
CRNN, UBE2E3, CCNG1, IGBP1, EVI2A, CSTB, CSGALNACT1, CDA, SLC67A1, GLOD4, CADM1, DRC9, POPDC3, PSEN1, ATP5F1C, CPD, COMMD10, ZNF277, CA2, NIPSNAP1, CAPG, MYO1C, PDP1, TNFSF4, HACD1,
AOC1, COL1A2, LCP1, C11orf58, KLK6, WFDC2, H2BC12, MRPL40, ISG20, YWHAZ, IARS2, PSMD10, KRT1, SERPINB8, TMEM230, CALML4, LEPROT, RBM7, WNK1, NDUFB5, HPGD, FOSL2, KLK12, MDFIC, KLK13,
INHBB, ORMDL2, MMD, VPS72, CHMP5, YIPF5, EIF3M, RRS1, MAGEA12, GNAI3, MUC13, MNAT1, SYNGR2, TP53I3, DCBLD2, DAD1, ARID4A, COX7A2L, GASK1B, EIF2S2, TNIP1, BIK, SMARCA1, STXBP6, RALB,
CLTB, KDELR3, FOXA2, ADM, PRPF18, DIP2C, MOSPD1, ADPRM, LGALS3BP, GDI2, GMPR2, CETN2, PITX1, SCEL, CD59, MMP11, TFF2, RNF14, HOXB7, SLC4A1, ARL1, IFITM1, USP18, RCAN1, CXCL8,
NPC2, ALDH3A2, RAB5C, S100A12, YIPF6, RNF130, DUOX2, PHLDA1, TSPAN8, CLDN10, NAB1, MTX2, STK38L, PCP4, BCL2A1, SH3GLB1, VAMP5, SLC25A24, NEK7, CREG1, RER1, ARHGAP12, ATP5MJ, LILRA4, E2F5,
DAZAP2, FKBP1A, KRT81, ACTN1, RGCC, SARS1, VTI1B, MUC5AC, TMPRSS11D, CTSS, AP1S2, ADGRE1, TMPRSS2, RPS5, ENTPD1, PRSS23, LETMD1, RBM47, ARL14, FAS, ARMCX2, NNT, TMPRSS11E, ACP6, GUCY2C,
RGS10, SPRR3, HMGCL, GABARAPL2, CARS1, MRPL33, GOLGA7, QPCT, CLCA4, CHP1, COL11A1, MAP2K6, FZD5, ARPC5, ATP6V1E1, CYP11A1, CALML3, PMAIP1, UFC1, PRKCH, SKIC8, CDKN1A, IL2RB, SULT1B1

Decreased expression (249):
SCGB2A2, CLU, DCLK1, HMGCS1, SSBP2, CCL19, MYH11, CXCL14, OLFM1, SCGB1D2, MAP7, ADIRF, NPY1R, NPIPB3, ZNF160, CDC20, ZBTB20, AQP3, ADH1B, ATP8B1, CYP1B1, AGTR1, AEBP1, WDR7, NOTCH2NLA,
MMP9, RGS5, PAPSS2, PRR11, ARHGAP29, ENPP1, GUSB, REEP1, SLC39A8, ZNF721, DEGS1, KCND3, TMT1A, GAS1, LY6E, NR2F2, GUSBP3, COL14A1, CCNF, TNC, DYNLL1, PDGFRL, CXCL12, HAUS2, ADGRF5,
ZNF611, PTK2, C7, TFPI, ZNF264, LPCAT1, MGP, TIMM22, FST, GAL, NUP210, HOXC6, FOXM1, SYNE1, DIP2A, UGCG, DDX39A, HMGB2, CYP51A1, DNAJC12, EMP3, HAUS3, FBXW12, RTN1, PTP4A2,
UGT2B28, CCL21, SFPQ, HEATR1, MCM5, SERPING1, ZCCHC2, NFIB, ADCY9, HOXC10, SCUBE2, SFRP4, ESR1, SCAF4, TAGLN, TSPAN4, NFATC3, FASN, SLC20A1, PIP, TAOK1, ABCA8, GTSE1, RASIP1, MMP1,
IL17RB, ZNF512B, TPSAB1, DKFZP586I1420, ADAT1, ISYNA1, KCTD12, THBS1, LPAR1, ENPEP, EDNRA, SORBS3, ASS1, SKP2, FRZB, STEAP3, MELK, CP, VWF, TGFBR3, MFAP5, GTF2H3, CD320, COL4A3, SLC39A6,
KCNS3, PTGS2, CHRDL1, PLK1, GAREM1, GREM1, SLCO3A1, APOD, TUBGCP3, ZNF83, ELN, THBS4, PLN, SYBU, SPARCL1, LHFPL6, RET, TNFAIP6, POLR1B, ZNF652, TXLNA, NDRG2, LONP2, DPYSL2, DAPP1,
RBPMS, SIKE1, ASPN, HOPX, MDC1, PDLIM3, DCN, SCGB2A1, C3, SUV39H1, TRIM14, PDGFA, LMNB2, HNRNPM, STK26, GATAD2A, SOWAHC, FEN1, SETD6, SAFB2, NEFH, TFPI2, SPRED2, RBBP6, ALPK1,
GOLGA8H, SLC5A6, ATP1B1, C1R, CCZ1B, TCIM, NR2F6, SGCG, HS3ST2, HSPA1A, PDGFRB, ELAC2, LDB2, BRCA1, SRPX, NEFM, VPS13A, FIS1, BASP1, RALGPS2, WASL, MMP3, TENT5C, MTR, ADAMTS3,
FBLN5, IGF1, INSIG1, NLGN4X, EIF3B, FADS1, INSM1, MAOA, AHR, C2CD5, EML3, ACKR1, RBM26, UBA1, POP7, TMEM131L, HSD17B7, TSPAN12, SRRM1, KANK2, SH2B2, CLEC3B, SRRT, KIF18B, NOTCH1,
ING3, ZNF329, SNRNP70, HSPB8, COL10A1, PTPN13, RBM6, ORC6, VPS4B, HELLS, ZC3H4, RAPGEF5, NOTCH2, PDGFRA, FUS, HNRNPD, TACC3, TCF7, STOM, SEC16A, MAF, TBC1D30, NUP153, GEMIN4
